Set: ethinyl estradiol mus musculus gpl1261 gse44387 chdir
Species: Mus musculus
Database: Enrichr library Drug Perturbations from GEO 2014
Study: GSE44387
Set type: genes differentially expressed after treatment with a drug or compound
Resource: http://www.ncbi.nlm.nih.gov/geo/

Up-regulated or higher (95):
Actc1, Eif3h, Tpm2, Degs1, Rpl8, Itm2a, Glrx2, Scyl1, Ints5, Cct7, Slc25a4, Sec63, Vkorc1, Mirlet7d, C1qbp, Gm5805, Oxct1, Gapdh, Tnnt3, Ptcd3, H2bc24, Tnnc2, Cox6c, Iars1, Txnl1,
Mylpf, Gpi1, Eif3c, Gm6402, Nap1l1, Uba52, Rmdn3, Atp5f1b, Prdx4, Heatr1, H3c1, Rps12, Tbl1x, Tbrg4, Bscl2, Hba-a1, Ttc13, Eef1g, Hsp90b1, Thap4, Prpf39, Chtop, Rpl37, Park7, Rnaseh2c,
Tmod1, Meg3, Gpd1, Atp5mc3, Rpl9, Nudt13, Pgk1, Psap, Aldh2, Sema5b, Xab2, Sec11a, Cdkn1c, Ndufc2, Spry2, Myom2, Rack1, BC016423, Rps29, Rpl41, Gm10335, Ttn, Adipoq, Phgdh, Rpl37rt,
Rps21, Ca3, Kdm6b, Serpinh1, Arln, Klhl12, GM19831, Myh3, Pa2g4, Ndufb7, Cklf, Cdo1, Gatad2b, Aldoa, Dbi, Nnat, Atp5mf, Myh8, Ifitm3, Hnrnpa1

Down-regulated or lower (121):
- Elovl5 (ELOVL fatty acid elongase 5)
- Edf1 (endothelial differentiation-related factor 1)
- Pkig (protein kinase inhibitor, gamma)
- Mylk (myosin, light polypeptide kinase)
- Kdelr3 (KDEL (Lys-Asp-Glu-Leu) endoplasmic reticulum protein retention receptor 3)
- Znhit1 (zinc finger, HIT domain containing 1)
- Fgfrl1 (fibroblast growth factor receptor-like 1)
- Egr1 (early growth response 1)
- Tnfaip1 (tumor necrosis factor, alpha-induced protein 1 (endothelial))
- Capzb (capping actin protein of muscle Z-line subunit beta)
- Cct2 (chaperonin containing TCP1 subunit 2)
- Ramp2 (receptor (calcitonin) activity modifying protein 2)
- Cul3 (cullin 3)
- Ubc (ubiquitin C)
- Sptan1 (spectrin alpha, non-erythrocytic 1)
- Ubp1 (upstream binding protein 1)
- Sf1 (splicing factor 1)
- Igfbp7 (insulin-like growth factor binding protein 7)
- LOC78032
- Ddx5 (DEAD box helicase 5)
- Klhl13 (kelch-like 13)
- Cntd1 (cyclin N-terminal domain containing 1)
- Cfl1 (cofilin 1, non-muscle)
- Pgd (phosphogluconate dehydrogenase)
- Gm6682 (predicted gene 6682)
- Acly (ATP citrate lyase)
- Ehd1 (EH-domain containing 1)
- Tcp1 (t-complex protein 1)
- Kcnn4 (potassium intermediate/small conductance calcium-activated channel, subfamily N, member 4)
- Col6a2 (collagen, type VI, alpha 2)
- Dnpep (aspartyl aminopeptidase)
- Incenp (inner centromere protein)
- Jpt1 (Jupiter microtubule associated homolog 1)
- Ptpn2 (protein tyrosine phosphatase, non-receptor type 2)
- Leng8 (leukocyte receptor cluster (LRC) member 8)
- Ppp2r1a (protein phosphatase 2, regulatory subunit A, alpha)
- Abhd14a (abhydrolase domain containing 14A)
- Rbx1 (ring-box 1)
- Atp5f1d (ATP synthase F1 subunit delta)
- Cald1 (caldesmon 1)
- Arl1 (ADP-ribosylation factor-like 1)
- Srf (serum response factor)
- Eln (elastin)
- Selenow (selenoprotein W)
- Gm10128 (predicted gene 10128)
- Tbl1x (transducin beta like 1 X-linked)
- Dnm2 (dynamin 2)
- BC100530
- Ywhaq (tyrosine 3-monooxygenase/tryptophan 5-monooxygenase activation protein theta)
- Sec61a1 (SEC61 translocon subunit alpha 1)
- Ywhab (tyrosine 3-monooxygenase/tryptophan 5-monooxygenase activation protein, beta polypeptide)
- Gm13363 (predicted gene 13363)
- Blmh (bleomycin hydrolase)
- Zmynd11 (zinc finger, MYND domain containing 11)
- Lamtor1 (late endosomal/lysosomal adaptor, MAPK and MTOR activator 1)
- Cttn (cortactin)
- Klhdc2 (kelch domain containing 2)
- Inf2 (inverted formin, FH2 and WH2 domain containing)
- Bgn (biglycan)
- Arf6 (ARF GTPase 6)
- 2510039O18Rik (RIKEN cDNA 2510039O18 gene)
- Clns1a (chloride channel, nucleotide-sensitive, 1A)
- Rpl35 (ribosomal protein L35)
- Tmem245 (transmembrane protein 245)
- Krt10 (keratin 10)
- Tuba4a (tubulin, alpha 4A)
- Gm19579 (predicted gene, 19579)
- Ran (RAN, member RAS oncogene family)
- Ndufa13 (NADH:ubiquinone oxidoreductase subunit A13)
- Hspa8 (heat shock protein family A (Hsp70) member 8)
- Gm4076 (predicted gene 4076)
- Ccnd2 (cyclin D2)
- Stfa3 (stefin A3)
- Rrs1 (ribosome biogenesis regulator 1)
- Shoc2 (Shoc2, leucine rich repeat scaffold protein)
- Col4a1 (collagen, type IV, alpha 1)
- Adam10 (a disintegrin and metallopeptidase domain 10)
- Myh9 (myosin, heavy polypeptide 9, non-muscle)
- Sfpq (splicing factor proline/glutamine rich (polypyrimidine tract binding protein associated))
- Atp6v0c (ATPase, H+ transporting, lysosomal V0 subunit C)
- Prelid3b (PRELI domain containing 3B)
- Klf9 (Kruppel-like transcription factor 9)
- Sacs (sacsin)
- Sulf1 (sulfatase 1)
- Rpl36 (ribosomal protein L36)
- Myh11 (myosin, heavy polypeptide 11, smooth muscle)
- Tmem109 (transmembrane protein 109)
- Snap47 (synaptosomal-associated protein, 47)
- Aplnr (apelin receptor)
- B3gnt2 (UDP-GlcNAc:betaGal beta-1,3-N-acetylglucosaminyltransferase 2)
- Nnt (nicotinamide nucleotide transhydrogenase)
- Rpl13 (ribosomal protein L13)
- Cdipt (CDP-diacylglycerol--inositol 3-phosphatidyltransferase)
- Tcn2 (transcobalamin 2)
- Csnk1d (casein kinase 1, delta)
- Scaf4 (SR-related CTD-associated factor 4)
- Rbm39 (RNA binding motif protein 39)
- Ptn (pleiotrophin)
- Gng2 (guanine nucleotide binding protein (G protein), gamma 2)
- Retn (resistin)
- Nup62 (nucleoporin 62)
- Csrp1 (cysteine and glycine-rich protein 1)
- Snx12 (sorting nexin 12)
- Unc45a (unc-45 myosin chaperone A)
- Morf4l1-ps1 (mortality factor 4 like 1, pseudogene 1)
- Sharpin (SHANK-associated RH domain interacting protein)
- D4Ucla1 (DNA segment, Chr 4, University of California at Los Angeles 1)
- 4833432E10Rik (RIKEN cDNA 4833432E10 gene)
- Atp5me (ATP synthase membrane subunit e)
- Ckap4 (cytoskeleton-associated protein 4)
- Ung (uracil DNA glycosylase)
- Tmsb10 (thymosin beta 10)
- Krt1 (keratin 1)
- Fscn1 (fascin actin-bundling protein 1)
- Igf2bp2 (insulin-like growth factor 2 mRNA binding protein 2)
- Cnn2 (calponin 2)
- Loricrin (loricrin cornified envelope precursor protein)
- Limd2 (LIM domain containing 2)
- Gm10129 (predicted gene 10129)
- Cd55 (CD55 molecule, decay accelerating factor for complement)
- Chfr (checkpoint with forkhead and ring finger domains)
